# MGS586 Human myocardium ischemic cardiomyopathy after Novacor v before GSE21610

Organism: Homo sapiens
Source: Enrichr library SysMyo Muscle Gene Sets
Set type: genes differentially expressed in disease samples or models against controls
Resource: http://sys-myo.rhcloud.com/

Down-regulated or lower (142):
ZNF521, NDNF, MN1, PLCXD1, GAREM1, LACTB2, CMTR2, HTR6, LRBA, COX10, PDE4B, CITED2, NAT8, VCF1, AAK1, ZBED5-AS1, KCNJ2, PPARGC1B, COQ9, RP1-292L20.3, E2F8, ZNF610, CD8A, JMY, MAGI3,
SLC6A1, NR4A3, ARFGEF3, ADIPOQ, RP11-686D22.8, CCR5, ENPEP, TRH, HTATSF1, FAM117A, PFKFB3, CTSLP8, PROX1, COQ6, NR3C1, KIF3A, PDE7B, PATL1, P2RY11, DORIP1, SLC2A4, CXXC5, SMIM10L1, DCP1A, GBP1,
TMEM209, RP11-140I16.3, BCL11A, RP4-635A23.6, TM7SF2, MARCKS, VPS41, RGS4, ARID1B, DLK1, TNFSF10, NUP205, ZBTB42, PTCD2, AMZ2P1, SHE, ADSS1, PRXL2C, DUSP10, DCPH1, HHEX, RP11-539L10.3, PPP1R3C, DSG2, MYOC,
CX3CR1, TOB1, TCFL5, RP5-882C2.2, MAP3K1, SNX27, PGLYRP4, H2AC6, KIF2A, ACOT4, GPX2, NDUFAF6, GJA1, VEGFC, RSAD2, RP11-67C2.2, SUCLG2, EIF5A, BCKDHB, CIDEC, SNPH, RP11-432J24.5, RCBTB2, RP11-251M1.1, MNDA,
RIMKLA, GUF1, PLAU, NME5, FBXL22, KDM2B, DUSP6, ZNF541, HSPB6, FRMD6, ABCD3, RNF122, LAMA4, SMARCD1, GNG7, MRPL19, PDHX, LRRC2, ANKRD13A, PTPN4, PSME4, HS3ST3A1, MYRF, RPA2, NDUFS2,
RRAD, TOX4P1, CKB, PLIN1, NIPSNAP3A, ALKBH1, ACD, PIGN, FGD1, CCL8, PPP1R3D, LRIF1, RACGAP1, DENND2A, C2CD2, MEOX2, KDM3B

Study: GSE21610
